CPC018 A375 6H-ssr 69071-10.0
Homo sapiens, Enrichr library LINCS L1000 Chem Pert

Set type: genes differentially expressed after treatment with a drug or compound
Resource: https://clue.io/

Up-regulated or higher (55):
MELK, APOE, AKT3, DTL, PTK2B, HUS1, ALDOB, PRDM5, HSPH1, CCL25, PDIA5, RELB, PPFIBP2, SMC1A, NPHP4, INF2, DICER1, NRP1, PPIA, FASTKD5, PKP3, ITGB5, LPCAT4, ABAT, XK,
ITGA5, ADRA1A, RNF34, SLC27A3, ANK1, FN1, ANXA2P1, PPP1R14B, PMM2, TM4SF1, INVS, DCAF11, CNOT3, IL16, IGHM, BAX, GYS1, AASS, MAGOHB, ELAVL1, CBLL1, SYNGR3, CHRNA5, CCDC91, ARFGAP1,
ASRGL1, CD7, HSP90B1, CTF1, ATP2A3

Down-regulated or lower (32):
COL6A2 RAB3GAP2 AMDHD2 EBP CARMIL1 CTTN CPNE6 GNAS GCAT GYG1 SBSPON APPBP2 PPIL2 GRIN1 TNFRSF4 ZNF821 AK2 GPAA1 ZWILCH ZSCAN2 CDC45 SGF29 COX7C DAXX ZSWIM1
CACNB1 ZSCAN5A LINC01565 HLA-DMA BAHCC1 ATP2B1 ZSCAN18
